Organism: Homo sapiens
Source: Harmonizome dataset NIBR DRUG-seq U2OS MoA Box Gene Expression Profiles
Set type: drug perturbation
Association: gene-drug perturbation associations by differential expression of gene following drug perturbation
Measurement: gene expression by RNA-seq

Decreased expression (1):
EIF3M

Gene set: BD-63-JC77_1uM
Dose=1uM, [3-(4-Bromo-2,6-difluoro-benzyloxy)4-carbamoyl-isothiazol-5-yl]-carbamic acid phenyl ester (Novartis, 54240056)
Link: https://pubchem.ncbi.nlm.nih.gov/compound/54240056
